Set: CPC006 NCIH596 6H-ver155008-11.1
Species: Homo sapiens
Database: Enrichr library LINCS L1000 Chem Pert
Set type: genes differentially expressed after treatment with a drug or compound
Resource: https://clue.io/

Up-regulated or higher (65):
- ABCA1 (ATP binding cassette subfamily A member 1)
- ACD (ACD shelterin complex subunit and telomerase recruitment factor)
- ACSF2 (acyl-CoA synthetase family member 2)
- ANK1 (ankyrin 1)
- ATP6V0A1 (ATPase H+ transporting V0 subunit a1)
- BAG3 (BAG cochaperone 3)
- BNIP3 (BCL2 interacting protein 3)
- C6orf62 (chromosome 6 open reading frame 62)
- CAPN3 (calpain 3)
- CDC5L (cell division cycle 5 like)
- CDK18 (cyclin dependent kinase 18)
- CEP76 (centrosomal protein 76)
- COPS8 (COP9 signalosome subunit 8)
- CPD (carboxypeptidase D)
- CREB1 (cAMP responsive element binding protein 1)
- DNMT1 (DNA methyltransferase 1)
- DTNA (dystrobrevin alpha)
- FLAD1 (flavin adenine dinucleotide synthetase 1)
- G6PC2 (glucose-6-phosphatase catalytic subunit 2)
- GMFB (glia maturation factor beta)
- H2BC8 (H2B clustered histone 8)
- HAVCR1 (hepatitis A virus cellular receptor 1)
- HLTF (helicase like transcription factor)
- HNRNPA3 (heterogeneous nuclear ribonucleoprotein A3)
- HTR5A (5-hydroxytryptamine receptor 5A)
- IDUA (alpha-L-iduronidase)
- IL17RC (interleukin 17 receptor C)
- IMPG1 (interphotoreceptor matrix proteoglycan 1)
- ITFG2 (integrin alpha FG-GAP repeat containing 2)
- KCND3 (potassium voltage-gated channel subfamily D member 3)
- KNG1 (kininogen 1)
- KRT10 (keratin 10)
- LDOC1 (LDOC1 regulator of NFKB signaling)
- LEPR (leptin receptor)
- NEU2 (neuraminidase 2)
- NPHP4 (nephrocystin 4)
- NUDT7 (nudix hydrolase 7)
- OGFRL1 (opioid growth factor receptor like 1)
- OGT (O-linked N-acetylglucosamine (GlcNAc) transferase)
- PAF1 (PAF1 component of Paf1/RNA polymerase II complex)
- PCMT1 (protein-L-isoaspartate (D-aspartate) O-methyltransferase)
- PGGT1B (protein geranylgeranyltransferase type I subunit beta)
- PHKA1 (phosphorylase kinase regulatory subunit alpha 1)
- PLCE1 (phospholipase C epsilon 1)
- PPFIBP2 (PPFIB scaffold protein 2)
- PPIA (peptidylprolyl isomerase A)
- PRKCI (protein kinase C iota)
- PRPF4 (pre-mRNA splicing tri-snRNP complex factor PRPF4)
- PSMB4 (proteasome 20S subunit beta 4)
- PTPRC (protein tyrosine phosphatase receptor type C)
- RBKS (ribokinase)
- RGS10 (regulator of G protein signaling 10)
- SFRP1 (secreted frizzled related protein 1)
- SLC29A1 (solute carrier family 29 member 1 (Augustine blood group))
- SMYD3 (SET and MYND domain containing 3)
- TAF1D (TATA-box binding protein associated factor, RNA polymerase I subunit D)
- TAPBPL (TAP binding protein like)
- TBC1D1 (TBC1 domain family member 1)
- TCF7 (transcription factor 7)
- TIMP3 (TIMP metallopeptidase inhibitor 3)
- TRPM3 (transient receptor potential cation channel subfamily M member 3)
- TXNRD1 (thioredoxin reductase 1)
- VEGFA (vascular endothelial growth factor A)
- WSB1 (WD repeat and SOCS box containing 1)
- ZNF148 (zinc finger protein 148)

Down-regulated or lower (66):
- ACO2 (aconitase 2)
- ADGRE5 (adhesion G protein-coupled receptor E5)
- APOC4 (apolipoprotein C4)
- AQP1 (aquaporin 1 (Colton blood group))
- AQP9 (aquaporin 9)
- ARHGAP33 (Rho GTPase activating protein 33)
- ARIH2 (ariadne RBR E3 ubiquitin protein ligase 2)
- ASB4 (ankyrin repeat and SOCS box containing 4)
- ASGR2 (asialoglycoprotein receptor 2)
- ATXN1 (ataxin 1)
- ATXN7L1 (ataxin 7 like 1)
- AURKA (aurora kinase A)
- BAZ2A (bromodomain adjacent to zinc finger domain 2A)
- BCR (BCR activator of RhoGEF and GTPase)
- BRCA2 (BRCA2 DNA repair associated)
- CAPRIN2 (caprin family member 2)
- CCDC30 (coiled-coil domain containing 30)
- CD7 (CD7 molecule)
- CLDN7 (claudin 7)
- CLEC7A (C-type lectin domain containing 7A)
- CNOT6 (CCR4-NOT transcription complex subunit 6)
- CRIPT (CXXC repeat containing interactor of PDZ3 domain)
- CUL4B (cullin 4B)
- CYFIP1 (cytoplasmic FMR1 interacting protein 1)
- CYP1A1 (cytochrome P450 family 1 subfamily A member 1)
- DFFB (DNA fragmentation factor subunit beta)
- DIPK2B (divergent protein kinase domain 2B)
- DLEC1 (DLEC1 cilia and flagella associated protein)
- DLGAP4 (DLG associated protein 4)
- DNAJC12 (DnaJ heat shock protein family (Hsp40) member C12)
- DNTTIP2 (deoxynucleotidyltransferase terminal interacting protein 2)
- EAF2 (ELL associated factor 2)
- EIF1AX (eukaryotic translation initiation factor 1A X-linked)
- EIF4B (eukaryotic translation initiation factor 4B)
- EIF5A (eukaryotic translation initiation factor 5A)
- ELF5 (E74 like ETS transcription factor 5)
- ERLIN1 (ER lipid raft associated 1)
- ESR1 (estrogen receptor 1)
- ETV1 (ETS variant transcription factor 1)
- FADS3 (fatty acid desaturase 3)
- FBXL6 (F-box and leucine rich repeat protein 6)
- FBXO5 (F-box protein 5)
- FKBP1A (FKBP prolyl isomerase 1A)
- GNG11 (G protein subunit gamma 11)
- GNPDA1 (glucosamine-6-phosphate deaminase 1)
- GOLGB1 (golgin B1)
- HBB (hemoglobin subunit beta)
- HEMK1 (HemK methyltransferase 1, mitochondrial release factors N(5)-glutamine)
- HSPH1 (heat shock protein family H (Hsp110) member 1)
- IGF2R (insulin like growth factor 2 receptor)
- IKBKB (inhibitor of nuclear factor kappa B kinase subunit beta)
- KIF14 (kinesin family member 14)
- KLC2 (kinesin light chain 2)
- KNL1 (kinetochore scaffold 1)
- KYAT3 (kynurenine aminotransferase 3)
- MELK (maternal embryonic leucine zipper kinase)
- NR4A2 (nuclear receptor subfamily 4 group A member 2)
- PWP1 (PWP1 homolog, endonuclein)
- RAB27A (RAB27A, member RAS oncogene family)
- RADX (RPA1 related single stranded DNA binding protein, X-linked)
- RB1 (RB transcriptional corepressor 1)
- RBM48 (RNA binding motif protein 48)
- SBSPON (somatomedin B and thrombospondin type 1 domain containing)
- STX1A (syntaxin 1A)
- TMED10 (transmembrane p24 trafficking protein 10)
- ZMIZ1 (zinc finger MIZ-type containing 1)
